Organism: Homo sapiens
Source: Enrichr library LINCS L1000 Chem Pert
Set type: genes differentially expressed after treatment with a drug or compound
Resource: https://clue.io/

Up-regulated or higher (5):
- HCG4B (HLA complex group 4B)
- PPP2R5A (protein phosphatase 2 regulatory subunit B'alpha)
- ATP6V0E1 (ATPase H+ transporting V0 subunit e1)
- CD81 (CD81 molecule)
- CDC14B (cell division cycle 14B)

Down-regulated or lower (8):
HNRNPR, IL12A, NCAPD2, NPEPL1, PRAMEF11, PRDM16, REEP4, TAPBPL

Gene set: CPC004 VCAP 24H-badge-10.0
